Set: BRD-K02965346_SU-11274_HS578T_3_h_0.04_um
Species: Homo sapiens
Database: Harmonizome dataset LINCS L1000 CMAP Signatures of Differentially Expressed Genes for Small Molecules
Set type: small molecule perturbation
Association: gene-small molecule associations by differential expression of gene following small molecule perturbation
Measurement: gene expression by L1000 assay

Increased expression (25):
1060P11.3, ABCC5, ATP1B1, CLU, CXCL5, DAPK1, E2F2, EEF1A2, FEZ2, FGFR2, GFOD1, HSPB8, LTF, MMP7, MTCL1, NNMT, NTS, PDZK1, PDZK1IP1, SCGB2A1, SST, SYT1, TM4SF4, TYMP, WASHC4

Decreased expression (40):
- ADGRF5 (adhesion G protein-coupled receptor F5)
- ALCAM (activated leukocyte cell adhesion molecule)
- ARMCX1 (armadillo repeat containing X-linked 1)
- BEX4 (brain expressed X-linked 4)
- CAMK2N1 (calcium/calmodulin dependent protein kinase II inhibitor 1)
- CCL20 (C-C motif chemokine ligand 20)
- CCND2 (cyclin D2)
- CDC50B (cell division cycle 50 P4-ATPase accessory subunit B)
- CHI3L1 (chitinase 3 like 1)
- CTSH (cathepsin H)
- CYP4B1 (cytochrome P450 family 4 subfamily B member 1)
- EGFL6 (EGF like domain multiple 6)
- GATA3 (GATA binding protein 3)
- GNAS (GNAS complex locus)
- H4C8 (H4 clustered histone 8)
- HERPUD1 (homocysteine inducible ER protein with ubiquitin like domain 1)
- HLA-DQA1 (major histocompatibility complex, class II, DQ alpha 1)
- HLA-DQB1 (major histocompatibility complex, class II, DQ beta 1)
- LAMB3 (laminin subunit beta 3)
- LTBP2 (latent transforming growth factor beta binding protein 2)
- LUM (lumican)
- MAF (MAF bZIP transcription factor)
- MYO1D (myosin ID)
- NRIP1 (nuclear receptor interacting protein 1)
- PDZD2 (PDZ domain containing 2)
- PEG10 (paternally expressed 10)
- PEG3 (paternally expressed 3)
- POU2AF1 (POU class 2 homeobox associating factor 1)
- PRAME (PRAME nuclear receptor transcriptional regulator)
- PRKCH (protein kinase C eta)
- PTGER4 (prostaglandin E receptor 4)
- PTGS2 (prostaglandin-endoperoxide synthase 2)
- SCG5 (secretogranin V)
- SEMA3C (semaphorin 3C)
- SFTPA2 (surfactant protein A2)
- SOX11 (SRY-box transcription factor 11)
- SPARC (secreted protein acidic and cysteine rich)
- TIMP3 (TIMP metallopeptidase inhibitor 3)
- TSPAN7 (tetraspanin 7)
- ZBTB10 (zinc finger and BTB domain containing 10)
